BA-31-KY85_0.01uM
Homo sapiens, Harmonizome dataset NIBR DRUG-seq U2OS MoA Box Gene Expression Profiles

Dose=0.01uM, 4-((Piperindin-4-yl)-phenyl)-(7-(4-(trifluoromethyl)-phenyl)-2-naphthoic acid, P2RY14 inhibitor targeting P2RY14 (Novartis, 42611190)

Link: https://pubchem.ncbi.nlm.nih.gov/compound/42611190
Set type: drug perturbation
Association: gene-drug perturbation associations by differential expression of gene following drug perturbation
Measurement: gene expression by RNA-seq

Increased expression (33):
- TMEM258 (transmembrane protein 258)
- UXT (ubiquitously expressed prefoldin like chaperone)
- RPL35 (ribosomal protein L35)
- UBC (ubiquitin C)
- FAU (FAU ubiquitin like and ribosomal protein S30 fusion)
- LGALS1 (galectin 1)
- NDUFB11 (NADH:ubiquinone oxidoreductase subunit B11)
- RPL36 (ribosomal protein L36)
- UQCR11 (ubiquinol-cytochrome c reductase, complex III subunit XI)
- RPS3 (ribosomal protein S3)
- RPS16 (ribosomal protein S16)
- C12orf57 (chromosome 12 open reading frame 57)
- RPL13A (ribosomal protein L13a)
- SELENOW (selenoprotein W)
- EIF3K (eukaryotic translation initiation factor 3 subunit K)
- RPS19 (ribosomal protein S19)
- RPL28 (ribosomal protein L28)
- TMEM219 (transmembrane protein 219)
- NDUFS6 (NADH:ubiquinone oxidoreductase subunit S6)
- RPS5 (ribosomal protein S5)
- BOLA2B (bolA family member 2B)
- RPL18A (ribosomal protein L18a)
- RPS10 (ribosomal protein S10)
- NDUFA11 (NADH:ubiquinone oxidoreductase subunit A11)
- RPL30 (ribosomal protein L30)
- DDTL (D-dopachrome tautomerase like)
- RPS9 (ribosomal protein S9)
- CISD3 (CDGSH iron sulfur domain 3)
- LAMTOR4 (late endosomal/lysosomal adaptor, MAPK and MTOR activator 4)
- GPX4 (glutathione peroxidase 4)
- RPL10A (ribosomal protein L10a)
- CENPX (centromere protein X)
- S100A6 (S100 calcium binding protein A6)

Decreased expression (4):
NFKBIA, PPP3CA, RXYLT1, SAV1
